Organism: Homo sapiens
Source: Enrichr library LINCS L1000 Chem Pert
Set type: genes differentially expressed after treatment with a drug or compound
Resource: https://clue.io/

Up-regulated or higher (44):
CDHR1, LOXL1, EP300, IDS, RITA1, DICER1, BLTP1, IL17RC, ARHGAP28, MELK, PMAIP1, ASGR2, PTK2B, AZGP1P1, BRCA2, ZNF586, HTR5A, HSP90B1, KANSL1L, C11ORF48, FN1, ABAT, ALDOB, ESR1, ARIH2,
PMM2, ABCA1, EPS8L1, SYNGR3, B3GALT1, CENPC, HSPH1, CRY2, TMEM258, CLDN7, GAPDH, ERLIN1, SH3BP5, AMZ2, APBB2, PHGDH, CEP97, AMT, MYO1F

Down-regulated or lower (33):
ADAMTS7, AKAP13, AKR1C1, ALDH6A1, ANK1, ARPP19, ATF5, ATP2B1, ATP6V0C, BEX4, CACNA1I, CDK1, CMPK1, CPNE3, CSGALNACT2, CYSLTR2, DNASE2, DTNA, EPB41L1, EYA2, FFAR2, GABRA4, HAVCR1, HOXA6, HPCAL4,
LDAH, NRSN2, NRTN, NUDT2, PDE4DIP, PHKB, RRN3, SPAG7

Gene set: CPC006 HCC515 6H-15-deoxy-?12,14-prostaglandin j2-10.0
